Set: TESMIN
Species: Homo sapiens
Database: Harmonizome dataset CM4AI KOLF21J CRISPRi Gene Perturbation Atlas
Description: testis expressed metallothionein like protein (NCBI Entrez Gene Database, 9633)
Set type: gene perturbation
Association: gene-gene perturbation associations by differential expression of gene A following perturbation of gene B
Measurement: gene expression by RNA-seq

Increased expression (220):
INCA1, TUBB8, DEFB134, PROB1, PROZ, CATIP, GRXCR2, MUC16, TFEC, MIP, PPP1R3G, ZPLD1, ASPA, MYT1L, NR0B1, PLEKHG7, GPR22, LY6L, TIE1, CCDC9B, KNG1, GJA9, APOH, FOLR1, GPR61,
FFAR2, SLC22A16, SYCP1, GPR6, SRL, GJD2, UPK3A, VCX2, STKLD1, FOXL1, SERPINA10, OC90, CCDC38, CPB1, MS4A18, CXCL2, SLC2A2, ASMT, FAM221B, MID2, GFRA3, LILRB3, ARHGAP36, ADTRP, RIMBP2,
SSTR1, SLC35G5, ENTHD1, LRRC63, DRC5, OR2T8, FIMP1, C20orf202, ACSL5, ADRB1, MYL10, RASD1, HTR3D, VN1R1, SCEL, SAXO3, C3orf85, CFAP97D2, SMIM31, LHFPL7, CFAP299, GPAT3, H2BC1, HBG2, CSAG2,
NDP, OR8D4, VSX2, NXPE2, CLDN5, CCDC13, CFAP99, PCDHB12, RS1, CD79A, C10orf67, UROC1, TUBA4B, LTB, TMEM119, TAS1R1, IL1RN, TACR2, DNASE2B, MSX1, GRXCR1, CD84, TOPAZ1, JMJD7, BMX,
FBXO39, KRT3, KCNK4, NXNL1, CTAGE9, BPIFA3, MAPK11, TRPM8, BTNL9, CHRM1, ROM1, ADGRF4, FADS6, ACKR2, DBX2, SLC32A1, C11orf16, TAF7L, ANKRD53, GSTA2, NR5A1, CTSE, MOBP, FAIM2, ADAM18,
LMX1B, PRR35, FSHR, CLEC4D, ALDH3B2, FAM209B, LMOD3, COMP, KISS1, EGR4, CYP24A1, SLC18A1, KCNK15, SSX1, NRSN1, AREG, CRYAA, TCN1, DCST1, PASD1, ASCL3, BTBD16, RNASE6, PPP1R3A, MYL4,
SNTN, GAD2, PANO1, CDCP2, ADRA1B, ITGAL, PRR29, IRX1, ITPRID1, ALDH1L1, ARMC7, HSDL2, MITF, FKBP15, PRX, CAMK1G, TSTD2, TPI1, FOXJ1, SLA, YPEL4, SLC46A2, WASF3, CXCL1, FIGNL1,
STX7, HSBP1L1, SF3B4, WDR75, PLIN2, WDR83OS, CDT1, TECPR2, TRAPPC2L, ZW10, RASL10A, PCDHB14, YPEL5, PPP1R2, CAPG, CARD11, GABRD, CDH17, SLC25A37, EPHB1, MED7, UBE2A, ABCA12, SNRPG, PAQR7,
NUDT5, REPIN1, ENDOV, MADD, SLU7, SIT1, VCF2, HAUS6, BTBD1, CMYA5, CEP112, FAAP100, CCT2, RPS28, PDE5A, GNG10, TPP1, TXNL4A, HMOX1, TENT5C

Decreased expression (101):
MROH8 CRIP1 ACMSD ETV7 ENTPD2 PNMA8B KCNJ4 SLC9C2 C11orf87 GSG1 FAM161B ACVRL1 ZNF467 PNLDC1 WDR97 LDB3 DNAAF1 WDR64 NPIPB8 MEOX2 TLE6 KLHL34 CTRL NXPH4 WNT3A
ANXA1 CBFA2T3 CLIC5 NLRC3 OLFML1 SLC52A1 MSMP MROH5 CEND1 NALCN CPNE5 CLC SGSH IFI27 LRRC4 RBP5 PKD1L3 ELF2 JAKMIP3 SNX5 CDC42EP1 PCDHGC3 TNFRSF18 PORCN SOS1
USP25 MAST4 PPM1H CTPS2 GPATCH2L UST TBXAS1 PEX3 RNF24 CAMTA2 ERF EDA ARHGAP40 DDX21 P4HA3 SLC17A7 PTPN2 MED29 OSBPL7 ZFP28 SGPP2 DPYD CDHR1 VSIG1 DPH1
IL18 RASSF2 MPHOSPH9 SMAD1 MOXD1 CNOT7 SLC3A1 VPS36 GLI1 ZNG1E TSPYL2 NDUFB6 CHTOP KHDRBS1 CLEC11A GPAM ILRUN TTC23L L3MBTL4 MRTFB PNCK PRKCD ZNF101 RBM42 MARCHF6
EPHA8
